Organism: Homo sapiens
Source: Enrichr library LINCS L1000 Chem Pert
Set type: genes differentially expressed after treatment with a drug or compound
Resource: https://clue.io/

Up-regulated or higher (82):
APOH CUEDC1 BEX4 GDI2 EIF5A ABI2 CROCC IGHM CBFA2T2 CCNH CREB3L1 NPEPL1 CTTN CDC40 TFDP1 ASXL2 ALOX5AP DPT AP1S1 ARHGAP26 ABCA5 EDRF1 BIRC5 REEP4 DNAJC4
TMT1A CLDN7 PHKB HLTF DTX2 NPC1 DNASE1L1 DNAI2 BMP7 OGT IFNW1 FAM149B1 FAM153A ADAM17 HEBP1 AP1M2 HLF RAE1 NUP93 EXTL2 CUL9 RAB11FIP2 PTPRJ SLC37A4 XPNPEP2
RREB1 ILK GINS4 HLA-DRB6 HTR5A SOX11 AFF1 LDB3 NALF1 EZH2 SH3BP5 ACAA2 AAGAB CYP51A1 SYK SLC5A6 SMYD3 CAPZA2 RPN1 CARS2 EBAG9 RPA1 IMPG1 DTNB DYRK1B
CCHCR1 COPZ1 ASCL3 ASMTL-AS1 BRCA2 ATG9A XBP1

Down-regulated or lower (90):
LIMCH1, IGFBP1, CRY2, LHCGR, ETV2, HESX1, KCND3, CLPP, RITA1, CALCRL, KRT84, CYP2A7P1, BCAR3, CCDC144A, IGHA1, ZNHIT2, IRF5, GAR1, MYL9, AKAP13, ETNK2, FUBP1, ATP2A3, LY75, DPM3,
DOP1A, LSR, CENPN, ZWINT, SYPL1, EDA, ZNF468, ZNF783, CRB1, PROS1, MELK, USP14, FMO2, FZD7, CHN1, EMX1, TSR3, ACTB, PPP6R1, CDC45, CD36, WASF3, NPHP4, MEF2C, CALM3,
IQGAP1, TM9SF3, CSGALNACT2, ADH5, ZXDC, BMAL1, ZNF586, PLS1, ZNHIT6, ASCL1, CRTC3, ITGA2, CD68, DYNC1LI2, ALDH3B1, MTCL1, LIG3, COCH, GNG5, ZWILCH, POU3F2, HSPH1, DMPK, BCAT1, CAPRIN1,
ANK2, CORO1A, TM9SF1, DUSP3, FMR1, GIPC1, ZXDB, CALY, ANK1, PTPRC, NRIP3, BNC2, ARTN, CES3, FLJ42627

Gene list: CPC011 A549 24H-vinorelbine-10.0
